Gene list: Oxymetazoline-0.5 mg/kg in Water-Rat-Liver-5d
Species: Rattus norvegicus
Database: Enrichr library DrugMatrix
Set type: genes differentially expressed in rat or human cells and tissues after a compound
Resource: https://ntp.niehs.nih.gov/drugmatrix/

Up-regulated or higher (313):
A2m, Aadat, Aasdhppt, Acadm, Acly, Acox1, Acsl1, Acsl4, Acsl5, Acta2, Adamts1, Adi1, Adora3, Afg3l2, Aifm1, Ak2, Akap17a, Akap4, Akr1c14, Akr1d1, Alad, Alas1, Alb, Aldh6a1, Ammecr1l,
Ang, Ankrd13c, Ap2m1, Apcs, Apoa1, Apoa5, Arf4, Arf5, Arl8b, As3mt, Asgr1, Tat, Atf3, Atg12, Atp1b1, Atp5f1a, Atp5mc3, Bcap31, Bckdhb, Bkgd, Btg2, C1qbp, C1s, C3, C4bpb,
C5l1, C9, Canx, Ccdc47, Ccl6, Ccnl1, Cd14, Cd74, Cdc42, Cdc50a, Cdv3l1, Cebpa, Cept1, Cfi, Chka, Chmp5, Chordc1, Chpt1, Cltc, Comt, Cops2, Cox5a, Cox7a2l, Cp, Cpb2,
Cr1l, Creld2, Cth, Ctsc, Cyb5a, Cyp1a2, Cyp2c11, Cyp2c22, Cyp3a23-3a1, Cyp51, Dennd5a, Depp1, Dpyd, Dpys, Dstn, Dynll1, Ebp, Ebpl, Ece1, Egfr, Eif3h, Eif4a1, Eif4e, Eif5b-ps1, Emc10,
Emc6, Ephx1, Esd, Ets2, F10, Fads1, Fads2, Fahd1, Fahd2a, Fasn, Fgb, Fgf9, Fndc3a, Fth1, Fyttd1, G6pc1, Gck, Gk, Glod5, Glul, Gne, Gnpnat1, Gpbp1, Gsta2, Gstm1, Gsta3,
Hadh, Havcr1, Hdip1, Herpud1, HIAT1, Hmga2, Hmgb1, Hmgcr, Hmgn1, Hnrnpf, Hnrnpk, Hnrnpm, Hprt1, Hspa5, Hspa8, Hspb8, Hspe1, Icam1, Id2, Ier2, Ifrd1, Il1a, Il1rap, Insig2, Irf7,
Jun, Kdelr2, Klf6, Krcc1, Lcat, Ldha, Ldhal1, Lipc, LOC103690178, LOC120101643, LOC120102456, LOC685548, Lrpprc, Lypla1, Lypla2, Mal2, Man1a1, Maob, Mdh2, Mob4, Mrpl43, Mrps27, Mrps30, Mst1, Ndfip1,
Ndufa5, Ndufb10, Ndufb5, Ndufb7, Ndufs6, Ndufv2, Nfe2l2, Nfib, Nipsnap3a, Nlgn2, Nme1, Nme2, Nop58, Npm1, Nr1h4, Nr3c1, Nrep, Nsdhl, Nudt4, Nupr1, Oas1k, Os9, Osgin1, Otc, P4hb,
Pabir1, Paics, Pcbp1, Pck1, Pdia3, Pdia4, Pdk4, Pecr, Pemt, Perp, Pgam1, Pgk1, Pgrmc1, Pgrmc2, Pigr, Pitrm1, Plpp2, Plpp5, Pnrc1, Pon2, Popdc2, Ppp1r3c, Prdx1, Psma1, Psma4,
Psma5, Psme2, Ptpn11, Pxmp2, Rab5if, Ran, Rbm39, Rbm8a, Rdh7, RGD1564906, Rheb, Rnase4, Rnasek, Rnf128, Rnf130, Rpl10, Rpl29, Rps5, Rps6, Rps8, Rpsa, RT1-Da, Sec11a, Sec23b, Selenoi,
Selenop, Serpina10, Shfl, Slc16a1, Slc25a3, Slc38a2, Slc38a3, Slco1a1, Smap2, Smim14, Snrnp25, Snrpel1, Sod1, Son, Spp2, Srd5a2, Srsf11, Ssr3, Stbd1, Sub1, Sult1a1, SULT1C1, Tacr1, Tars1, Tcp1,
Tfg, Tfrc, Tgif1, Tgoln2, Timm10, Timm23, Timm8a1, Tm9sf2, Tmbim6, Tmed2, Tmed9, Tmem11, Tmem150a, Tmem176a, Tmem183a, Tmem39a, Tnfsf12, Tpt1, Tram1, Trim5, Tsku, Tspan12, Uba2, Ubl3, Ubqln1,
Ugdh, UGT1A6, Uhrf2, Upb1, Uqcrc2, Uqcrh, Vdac2, Vegfa, Zc3h15-ps3, Zfp36l1, Zfp598, Zfp638

Down-regulated or lower (287):
Abcb11, Abcc6, Abhd14b, Acadl, Acads, Acadvl, Acox2, Adh1c, Adnp, Adra2b, Adtrp, Agpat2, Ahcy, Ak3, Akr1a1, Akr7a3, Amacr, Ankrd46, Apoc1, Araf, Arap1, Arhgef19, Atp5f1c, Atp5mc1, Atp5po,
Atp6v0b, Azgp1, Baat, Babam2, Bach1, Bnip3l, Bsg, Bud31, C18h18orf32, Ca3, Ca5a, Capn15, Cavin3, Cbr4, Cbs, Ccdc126, Cd302, Cdo1, Cela1, Churc1, Cideb, Cisd1, Clpx, Clu, Cmbl,
Coa5, Cops4, Cops9, Copz1, Cox14, Cox7b, Cpn1, Creg1, Ctdsp1, Ctsh, Cul3, Cuta, Cxcl12, Cxxc5, Cyp2a2, Cyp2c6, Cyp2e1, Cyp3a18, Ddc, Ddx6, Dgat2, Dhrs1, Dhrs3, Dmac1, Dnajc15,
Dnpep, Dram2, Dus1l, Echdc2, Echs1, Eci3, Eef1b2, Eef2, Eif2s1, Eif2s2, Eif3g, Eif5, Emc3, Enpp2, Ethe1, F5, Fabp1, Fabp7, Fam120a, Fbp1, Fcgrt, Fetub, Fmo5, Ftcd, Furin,
G0s2, Gadd45gip1, Gamt, Gc, Gda, Glyatl2, Gmppa, Gnmt, Grhpr, Gstt3, Hacl1, Hal, Hao2, Hp, Hrg, Hsd17b2, Hsd17b6, HSD3B, Hsd3b7, Hypk, Iah1, Ibsp, Ing4, Ip6k1, Isca2,
Itih3, Itih4, Jagn1, Kdelr1, Khk, Kmt2b, Lamp1, Lamtor1, Laptm4b, Lias, Lman1, Lrp1, Ltbp4, Macrod1, Mag, Map2k5, Mat1a, Mcee, Mgat3, Mgst1, Mif, Mogs, Mpp1, Mrpl32, Mrpl9,
Mrps16, Mrps23, Mrps24, Mrps33, Mrps7, Msrb1, Mtarc1, Mtch2, Mvk, Naxd, Naxe, Ndufa3, Ndufb11, Ndufb8, Ndufs7, Nit1, Nit2, Nme3, Nr1h3, Nsmaf, Orm1, Pah, Papss2, Pbld1, Pccb,
Pdcd6ip, Pfdn1, Pfdn5, Pgap6, Pklr, Plbd2, Plpp3, Pc, Pold4, Polr2i, Pon1, Pop5, Ppa1, Ppp4r3a, Prelid1, Prodh2, Prph, Psma6, Psmb10, Psmb3, Psmb7, Psmc4, Psmd13, Psmd4, Psme4,
Pts, Pttg1ip, Puf60, Pxmp4, Qprt, Rab17, Rab29, Rarres2, Rbbp6, Rbp1, Rcl1, Rdh16, Rere, Retsat, Rexo2, RGD1561181, Rida, Rnf10, Rpl23, Rpl32, Rpl6, Rps10, Rps15, Rps17, Rps19,
Rps20, S100a16, Sar1b, Sars1, Sc5d, Sdf2l1, Sdhb, Sdhd, Selenbp1, Selenof, Sephs2, Serpina3c, Serpina3m, Serpina3n, Serping1, Sert1, Slc10a1, Slc19a2, Slc22a18, Slc22a7, Slc37a4, Slc66a2, Smad5, Smpd1, Snw1,
Srd5a1, Srrm2, Ssna1, Stac3, Stap2, Stard10, Stmn1, Stmp1, Sult1e1, Sult2a1, Taldo1, Tbca, Timm13, Tm4sf4, Tmed7, Tmem126a, Tmem147, Tmem14c, Tmem205, Tmem223, Tmem256, Tmem53, Trappc1, Tsc22d1, Tst,
Ttn, Tubb4b, Txndc15, Ube2z, Ugp2, Ugt2b15, Uqcc2, Urah, Use1, Vkorc1, Vtn, Wbp2
